# LJP007 HA1E 24H-GDC-0068-10

Organism: Homo sapiens
Source: Enrichr library LINCS L1000 Chem Pert
Set type: genes differentially expressed after treatment with a drug or compound
Resource: https://clue.io/

Up-regulated or higher (51):
HOXC6, PEG10, TMSB15A, STXBP2, PRKAR1A, PHIP, HACD2, RPS4Y1, NGRN, SOX9, RIPOR2, WDTC1, GPX4, TSPAN8, IQGAP1, IRS2, AKR1C2, OXTR, ANKRD36B, AKR1C3, SCCPDH, PAIP1, ZBTB18, SFRP1, CD55,
GPX1, CRYBG1, DHFR, AKR1C1, LGALS3, DCK, ECM1, ETV5, ITGB5, IGL, CDK19, MMP11, KRT7, KRT18, H2AZ2, GNB5, TCF3, EPS8, FDFT1, EGFR, ALDH3B1, CCDC92, COL10A1, CPT1A, ATP9A,
NPY1R

Down-regulated or lower (90):
- COL6A1 (collagen type VI alpha 1 chain)
- AOC1 (amine oxidase copper containing 1)
- F3 (coagulation factor III, tissue factor)
- PCSK1 (proprotein convertase subtilisin/kexin type 1)
- TNFAIP2 (TNF alpha induced protein 2)
- DMTF1 (cyclin D binding myb like transcription factor 1)
- POLR1D (RNA polymerase I and III subunit D)
- ALDH1A3 (aldehyde dehydrogenase 1 family member A3)
- FCER1A (Fc epsilon receptor Ia)
- STAT1 (signal transducer and activator of transcription 1)
- LTF (lactotransferrin)
- DLD (dihydrolipoamide dehydrogenase)
- GYG1 (glycogenin 1)
- PLAT (plasminogen activator, tissue type)
- C3 (complement C3)
- PMP2 (peripheral myelin protein 2)
- TNFAIP3 (TNF alpha induced protein 3)
- ATF3 (activating transcription factor 3)
- EIF5 (eukaryotic translation initiation factor 5)
- P4HA2 (prolyl 4-hydroxylase subunit alpha 2)
- KLF4 (KLF transcription factor 4)
- KLF9 (KLF transcription factor 9)
- IFIT1 (interferon induced protein with tetratricopeptide repeats 1)
- LMO4 (LIM domain only 4)
- ARG1 (arginase 1)
- RBPMS (RNA binding protein, mRNA processing factor)
- SLA (Src like adaptor)
- F2RL1 (F2R like trypsin receptor 1)
- PLP1 (proteolipid protein 1)
- IMPDH2 (inosine monophosphate dehydrogenase 2)
- MATN2 (matrilin 2)
- BZW2 (basic leucine zipper and W2 domains 2)
- PLTP (phospholipid transfer protein)
- PLOD2 (procollagen-lysine,2-oxoglutarate 5-dioxygenase 2)
- BNIP3 (BCL2 interacting protein 3)
- TFRC (transferrin receptor)
- ZIC1 (Zic family zinc finger 1)
- CXCL8 (C-X-C motif chemokine ligand 8)
- GATM (glycine amidinotransferase)
- SRP72 (signal recognition particle 72)
- CP (ceruloplasmin)
- ACKR3 (atypical chemokine receptor 3)
- GLUL (glutamate-ammonia ligase)
- MMP12 (matrix metallopeptidase 12)
- RGCC (regulator of cell cycle)
- ZNF277 (zinc finger protein 277)
- GPM6B (glycoprotein M6B)
- SLC2A5 (solute carrier family 2 member 5)
- UTP14A (UTP14A small subunit processome component)
- MAPKAPK5 (MAPK activated protein kinase 5)
- ABCG2 (ATP binding cassette subfamily G member 2 (JR blood group))
- LCP2 (lymphocyte cytosolic protein 2)
- SLC27A3 (solute carrier family 27 member 3)
- RGS5 (regulator of G protein signaling 5)
- IFI44L (interferon induced protein 44 like)
- IGFBP3 (insulin like growth factor binding protein 3)
- MCAM (melanoma cell adhesion molecule)
- SPAG4 (sperm associated antigen 4)
- EGLN3 (egl-9 family hypoxia inducible factor 3)
- OXA1L (OXA1L mitochondrial inner membrane insertase)
- TIMP3 (TIMP metallopeptidase inhibitor 3)
- INSIG1 (insulin induced gene 1)
- LAMB1 (laminin subunit beta 1)
- CALM3 (calmodulin 3)
- FAM107A (family with sequence similarity 107 member A)
- CKB (creatine kinase B)
- RSL1D1 (ribosomal L1 domain containing 1)
- CFH (complement factor H)
- PLA2G2A (phospholipase A2 group IIA)
- CA9 (carbonic anhydrase 9)
- DDIT4 (DNA damage inducible transcript 4)
- PTPRZ1 (protein tyrosine phosphatase receptor type Z1)
- MMP9 (matrix metallopeptidase 9)
- FGFR3 (fibroblast growth factor receptor 3)
- PLPP3 (phospholipid phosphatase 3)
- SLC39A14 (solute carrier family 39 member 14)
- PITX1 (paired like homeodomain 1)
- CD163 (CD163 molecule)
- MBP (myelin basic protein)
- GPX3 (glutathione peroxidase 3)
- FCGBP (Fc gamma binding protein)
- HILPDA (hypoxia inducible lipid droplet associated)
- ZNF395 (zinc finger protein 395)
- FGFBP1 (fibroblast growth factor binding protein 1)
- HOMER2 (homer scaffold protein 2)
- GAL (galanin and GMAP prepropeptide)
- ATP2B4 (ATPase plasma membrane Ca2+ transporting 4)
- AK4 (adenylate kinase 4)
- ARHGAP15 (Rho GTPase activating protein 15)
- SCRG1 (stimulator of chondrogenesis 1)
